Organism: Homo sapiens
Source: Harmonizome dataset NIBR DRUG-seq U2OS MoA Box Gene Expression Profiles
Set type: drug perturbation
Association: gene-drug perturbation associations by differential expression of gene following drug perturbation
Measurement: gene expression by RNA-seq

Increased expression (3):
- TRMT112 (tRNA methyltransferase activator subunit 11-2)
- APRT (adenine phosphoribosyltransferase)
- CPNE9 (copine family member 9)

Set: BB-72-TP61_0.01uM
Dose=0.01uM, 4-methoxy-N-[1-methyl-3-(naphthalen-1-yl)-4-oxo-1,4-dihydroquinolin-2-yl]benzamide (Novartis, 4902756)
Link: https://pubchem.ncbi.nlm.nih.gov/compound/4902756
